Set: Genes Down-Regulated In HD Markers In Rat PC12 Cells GSE2602
Species: Mus musculus
Database: Enrichr library HDSigDB Mouse 2021
Study: GSE2602
Set type: gene signatures collected for Huntington's disease research
Resource: https://www.hdinhd.org/

Genes (72):
Hoxc8, Msh2, Mapk9, Racgap1, Cntf, Rcn3, Slc75a1, Pttg1, Bub1b, Atp6v1b2, Timeless, Nat8f6, Ilkap, Gfy, Gabra3, Mcm7, Psmb9, Agtr2, Tmpo, Wdr62, Ung, Polr3k, Bhlhe41, Rpa2, Casp2,
Cdh22, Nup54, Pold1, Phox2a, A2m, Dut, Rpa3, Gata3, Tmem53, Add3, C2cd4a, Psat1, G0s2, Fzd1, Pcna, Kifc5b, Nfib, C2cd4b, Cnga4, Cdk1, Gnas, H2az2, Nxph4, Immt, Map3k8,
Nr3c1, Id1, Atp2b2, Cxcl14, Coxfa4l2, Cfap97, Mcm6, Ccnb1, Dll3, H2ac23, Hspa1l, Adgrl2, Ttr, Idh2, Calml4, Nr2f2, Slc29a1, Dnmt1, Txnip, Hmgb2, Lpl, Top2a
